Organism: Mus musculus
Source: Enrichr library RNA-Seq Disease Gene and Drug Signatures from GEO
Set type: genes differentially expressed between conditions of a GEO RNA-seq study
Resource: http://www.ncbi.nlm.nih.gov/geo/

Up-regulated or higher (496):
Acly, Actb, Actg1, Actr3, Afp, Akr1a1, Alb, Alcam, Aldoa, Amd1, Anapc5, Anp32a, Anp32b, Apob, Arcn1, Arf1, Arf4, Atp5f1a, Atp5f1b, Atp5f1c, Atp5pb, Atrx, Baz1b, Bclaf1, Bnip3,
Btf3, Bzw1, Cacybp, Cald1, Calm1, Calm2, Calr, Calu, Canx, Caprin1, Capza1, Casp3, Cbx3, Cbx5, Ccar1, Ccna2, Cct2, Cct3, Cct4, Cct5, Cct7, Cct8, Cd164, Cdc42, Cdh11,
Cdk4, Cdkn1c, Cdv3, Celf1, Cfl1, Chd4, Clic4, Cltc, Cmah, Cnbp, Cnn3, Cnot1, Cnot6, Col1a2, Col3a1, Copa, Cops2, Cpsf6, Cs, Csde1, Cse1l, Csnk1a1, Csnk2a1, Ctnna1, Ctnnb1,
Nopchap1, Ddb1, Ddx17, Ddx21, Ddx39b, Ddx3x, Ddx5, Ddx6, Dek, Dhx15, Dhx9, Dlk1, Dnaja1, Dnaja2, Dnmt1, Dstn, Dync1h1, Dynll1, Eef1a1, Eef1b2, Eef1g, Eef2, Eif2s1, Eif2s2, Eif2s3x,
Eif3a, Eif3c, Eif3e, Eif3h, Eif3m, Eif4a1, Eif4a2, Eif4b, Eif4g1, Eif4g2, Eif4h, Eif5, Eif5a, Eif5b, Eno1, Eprs1, Etf1, Ewsr1, F2r, Fabp5, Fam120a, Fau, Fkbp4, Flna, Fn1,
Fstl1, Fth1, Fubp1, Fus, G3bp1, G3bp2, Gapdh, Gdi2, Glud1, Gm10275, GM11518, Gm15500, Gm21092, Gm29216, Gm5641, Rps7-ps3, Gm7536, Gm8113, Gnai3, Gnas, Gnb1, Got2, Gpc3, Grb10, Gspt1,
Gtf2i, H1f0, H2az1, H3f3a, H3f3b, Hba-x, Hbb-bh1, Hbb-y, Hdgf, Hdlbp, Hectd1, Hjurp, Hmga2, Hmgb1, Hmgb2, Hmgb3, Hmgcs1, Hmgn1, Hmgn2, Hnrnpa1, Hnrnpa2b1, Hnrnpa3, Hnrnpab, Hnrnpc, Hnrnpd,
Hnrnpdl, Hnrnpf, Hnrnph1, Hnrnpk, Hnrnpl, Hnrnpm, Hnrnpu, Hsp90aa1, Hsp90ab1, Hsp90b1, Hspa4, Hspa5, Hspa8, Hspa9, Hspd1, Hsph1, Huwe1, Igf2, Igf2r, Igfbp5, Impdh2, Ipo5, Ipo7, Itgb1, Itih2,
Itm2a, Ivns1abp, Khdrbs1, Kpna2, Kpnb1, Larp1, Ldha, Lmnb1, Luc7l3, Macf1, Maged1, Mapk1, Mapre1, Marcks, Marcksl1, Mat2a, Matr3, Mbnl1, Mcm4, Mcm6, Mdk, Mest, Metap2, Mki67, Morf4l1,
Morf4l2, Msn, mt-Atp6, mt-Co1, mt-Co2, mt-Co3, mt-Cytb, mt-Nd1, mt-Nd2, mt-Nd3, mt-Nd4, mt-Nd4l, mt-Nd5, mt-Nd6, Mtpn, Mybbp1a, Myh10, Naa50, Naca, Nadk2, Nap1l1, Nasp, Nedd4, Nisch, Noc2l,
Nono, Nop56, Nop58, Npm1, Ca2, Nsa2, Nucks1, Nucleolin, Nudt4, Ogt, P4hb, Pa2g4, Pabpc1, Pabpc4, Paics, Papola, Pbx1, Pcna, Pdia3, Pdia6, Pds5a, Peg10, Peg3, Pfn1, Pgam1,
Pgk1, Picalm, Gpi1, Pkm, Plagl1, Pnisr, Polr2m, Ppia, Ppid, Ppp1ca, Ppp1cb, Ppp1cc, Ppp2ca, Prdx1, Prdx6, Prkar1a, Prpf40a, Prpf8, Prrc2a, Prrc2c, Psat1, Psip1, Psma3, Psmd2, Ptbp1,
Ptbp3, Ptges3, Ptma, Ptn, Ptp4a2, Pum2, Qki, Rac1, Rack1, Rad21, Rad23b, Ran, Ranbp1, Ranbp2, Rbbp4, Rbbp7, Rbm25, Rbm3, Rbm39, Rcc2, Rdx, Rhoa, Rpl10, Rpl10a, Rpl10a-ps1, Rpl11,
Rpl13, Rpl13a, Rpl14, Rpl15, Rpl17, Rpl18, Rpl18a, Rpl19, Rpl21, Rpl22, Rpl23, Rpl23a, Rpl24, Rpl26, Rpl27a, Rpl28, Rpl29, Rpl3, Rpl30, Rpl31, Rpl32, Rpl35a, Rpl37a, Rpl38, Rpl39,
Rpl4, Rpl5, Rpl6, Rpl7, Rpl7a, Rpl8, Rpl9, Rplp0, Rplp1, Rps10, Rps11, Rps12-ps3, Rps13, Rps14, Rps15, Rps15a, Rps16, Rps17, Rps18, Rps19, Rps2, Rps20, Rps23, Rps24, Rps25,
Rps26, Rps27, Rps27a, Rps28, Rps29, Rps3, Rps3a1, Rps4x, Rps5, Rps6, Rps6-ps4, Rps8, Rps9, Rpsa, Rrm1, Rsl1d1, Rsrp1, Scaf11, Scd2, Selenop, Serbp1, Serp1, Serpina6, Serpinh1, Set,
Sf1, Sf3b1, Sf3b2, Sfpq, Sfrp1, Sh3bgrl, Skp1, Slc25a3, Slc25a4, Slc25a5, Slc38a2, Smarca4, Smarca5, Smarcc1, Smc2, Smc3, Smc4, Snrnp70, Snx5, Sod1, Son, Sparc, Srrm1, Srrm2, Srsf1,
Srsf10, Srsf11, Srsf2, Srsf3, Srsf5, Srsf6, Srsf7, Ssb, Ssr1, Ssr3, Ssrp1, St13, Stag2, Stip1, Stmn1, Sub1, Sumo2, Supt16, Syncrip, Tardbp, Tceal9, Tcp1, Thrap3, Tkt, Tm9sf3,
Tmed2, Tmpo, Tmsb10, Tnks2, Tnpo1, Top1, Top2a, Top2b, Tpi1, Tpm1, Tpm3, Tpm4, Tpr, Tpt1, Tra2b, Trf, Trim28, Trip12, Ttc3, Tuba1a, Tuba1b, Tubb5, Uba2, Uba52, Ubb,
Ubc, Ube2d3, Uqcrc2, Usp9x, Vcan, Vcp, Vdac1, Vdac2, Vim, Vps35, Xpo1, Ybx1, Yme1l1, Ywhab, Ywhae, Ywhaq, Ywhaz, Zfp207, Zfp106, Zranb2

Down-regulated or lower (497):
Csta2, Elapor1, 6030468B19Rik, 9930111J21Rik1, Acan, Acbd4, Ace2, Ackr1, Acot11, Acsbg1, Acta1, Adamts12, Adamts15, Adcyap1r1, Adrb2, Agtr2, Ahsg, AI607873, Aif1, Akr1cl, Alad, Alas2, Aldh1a1, Angptl1, Angptl7,
Ankrd9, Apoc2, Apol11b, Apol7e, Apol8, Arrb1, Arsi, Ascl1, Asic4, Atg4d, Atosb, BC035044, Bcam, Bcl2a1b, Bcl2l1, Blvrb, Bmp3, Bpgm, Bsdc1, Bst2, Btbd2, Btg2, Btla, Btn1a1, Btnl10,
C1qb, C1qc, Cacna1s, Cadps, Calml4, Capn11, Casp1, Cck, Ccr2, Cd1d2, Cd226, Cd24a, Cd52, Cd74, Cd82, Cdc25b, Cdkn2c, Cdkn2d, Cdkn3, Cdr2, Chac2, Chga, Chgb, Chodl, Chrna3,
Cldn13, Cldn2, Clec12a, Clec4a1, Clec4a2, Clec4f, Cltb, Cntn4, Cntn6, Col14a1, Col25a1, Col6a3, Col6a5, Col6a6, Col9a2, Col9a3, Coro1a, Cpa1, Cryab, Csf1r, Ctsg, Ctss, Cxcl10, Cyp11a1, Cyp11b1,
Cyp21a1, Cyp26a1, Cyth4, Dbh, Dedd2, Depdc1b, Dhrs11, Dhx58, Dio2, Disp2, Dmtn, Dnajb13, Doc2b, Dok2, Dusp8, Dync2li1, E2f2, Efhd1, Egfl6, Elavl3, Eln, Epb42, Epsti1, Erfe, Evi2a,
F930017D23Rik, Fabp1, Fam220a, Fbln5, Fbxl9, Fbxo36, Fcer1g, Fcgr1, Fech, Fhdc1, Fibin, Flt3, Fmod, Fmr1nb, Fn3k, Foxd1, Frem2, Ftl1, Gadd45a, Galnt2, Gas6, Gbp2, Gbp3, Gbp4, Gbp6,
Gbp9, Gdf2, Gfap, Gfra2, Gjd2, Gm10052, Gm10076, Gm10123, Gm10167, Gm10233, Gm10241, Tmed2b, Gm12896, Gm13340, Gm13408, Gm13436, Ap2m1-ps, Gm13835, Gm14288, Gm14308, Gm14633, Gm15387, Gm15428, GM15662, Gm16867,
Ftl1-ps2, Gm2223, Gm26992, Gm28437, Gm28438, Gm28661, Capza1-ps1, Gvin2, Zfp969, Gm4294, Gm44503, Gm45140, Ifi206, Gm5526, Gm5537, Cbr1b, Gm5776, Gm5940, Gm6685, Gm6741, Gm6969, Gm8797, Gm9013, Gm9761, Gmpr,
Gp1bb, Gp9, Gpr150, Gpr17, Gpr50, Gpx1, Grap2, Grik3, Gvin1, Gypa, Gzmb, H1f2, H2ac6, H4c9, Haao, Hba-a1, Hba-a2, Hbb-bs, Hbb-bt, Hbq1a, Hbq1b, Hck, Hemgn, Hpca, Hsd3b1,
Ibsp, Icam4, Ifi203, Ifi204, Ifi27l2a, Ifi35, Ifi44, Ifi47, Ifit1, Ifit1bl1, Ifit3, Ifit3b, Ifitm3, Igfbp6, Ighg1, Ighm, Igtp, Iho1, Il33, Insc, Insm1, Insm2, Irf7, Irf9, Irgm1,
Irgm2, Isg15, Itga8, Itgal, Itgax, Itih4, Jph4, Kcnab2, Kcnh1, Kctd14, Kera, Klk13, L1cam, Lamc2, Lars2, Ldoc1, Leap2, Lgi3, Lrat, Lrrc25, Lrrtm1, Ly6e, Ly6g6f, Ly86, Ly9,
Lynx1, Marco, Matn2, Matn4, Mgll, Mgp, Mims2, Mkrn1, Mmel1, Ifi211, Mndal, Mpp1, Ms4a4c, Ms4a6c, Msln, Mx2, Mxd1, Mxd3, Mybph, Myh3, Myh8, Mylpf, Mymk, Myo1f, Nacad,
Nalcn, Napsa, Ncf4, Nepn, Neto1, Nfasc, Nfe2, Nkx6-3, Nova1, Nphs1, Nr0b1, Nr1h4, Nr5a1, Ntn1, Nxpe2, Oas1a, Oas1g, Oas2, Oas3, Oasl1, Oasl2, Ooep, Pappa2, Papss2, Parp14,
Pcbp2, Pcdhgb6, Pclo, Pcx, Pet100, Pf4, Phf11b, Phospho1, Phox2a, Phox2b, Pik3ap1, Pim1, Pkd1l1, Plaat3, Plac8, Plac9, Pld4, Plek2, Plscr2, Pnoc, Pnp2, Pnpo, Ppbp, Ppp1r15a, Prdx2,
Prelp, Prph, Psmb8, Psmb9, Ptp4a3, Ptpro, Ptprq, Ifi209, Rab37, Rab3il1, Rab43, Rad23a, Ranbp10, Rassf4, Rbm11, Rbm38, Rbm46, Rec114, Ren1, Rfesd, Rgcc, Rgs4, Rhbdl3, Rhd, Rigi,
Rnase6, Rnaseh2c, Rnf123, RP23-108H19, RP24-229E19, Rpl14-ps1, Rpl21-ps1, Rpl27-ps3, Rps12, Rps12-ps24, Rps12l1, Rps15a-ps8, Rps25-ps1, Rps3a2, Rps3a3, Rps6-ps3, Rpsa-ps10, Rspo3, Rtl8c, Rtn1, Rtp4, Samd11, Scg3, Scn3b, Serpina3g,
Sertad3, Slc15a3, Slc18a1, Slc25a37, Slc26a7, Slc4a1, Slc4a5, Slc5a2, Slc66a2, Slc6a4, Slfn14, Slfn2, Slfn5, Slfn8, Smim24, Smim5, Smox, Snca, Snrnp25, Snx22, Sowaha, Sox10, Sp100, Specc1, Spi1,
Sptb, Srxn1, Sstr4, St18, St3gal5, Star, Stat1, Stmn2, Stmn3, Syt1, Sytl4, Tceal7, Tcp11l2, Tecta, Tent5c, Tgtp2, Th, Thbs2, Thsd7b, Thy1, Tlr2, Tlx2, Tm4sf5, Tmcc2, Tmem229b,
Tmem256, Tmem260, Tmem38b, Tmod1, Tmsb4x, Tnfsf14, Tnfsfm13, Tnn, Tnr, Tnxb, Tor3a, Trak2, Trbc1, Trbc2, Trex1, Trim10, Trim30a, Trim30c, Trim34b, Trim58, Tspan32, Tspan33, Tspo, Tspo2, Ttyh1,
Tuba4a, Tuba8, Tubb1, Tubb3, Uba7, Ubac1, Ube2l6, Ube2o, Uchl1, Ucp2, Unc5cl, Unc93b1, Urod, Usp18, Vnn1, Vrk2, Xaf1, Xkr5, Xpo7, Ypel4, Zbp1, Zfp781b

Gene set: Pcbp2 Fetal liver knockout GSE72491
Study: GSE72491
